Organism: Homo sapiens
Source: Enrichr library LINCS L1000 Chem Pert
Set type: genes differentially expressed after treatment with a drug or compound
Resource: https://clue.io/

Up-regulated or higher (30):
ACAA2, AMDHD2, ANGPTL2, ANXA2P1, APOF, AQP1, ATXN7L1, AURKA, CCDC85B, CEP85, CFAP68, CLASP2, CLDN7, COPZ1, CORO1A, CRB1, CUL4B, CYSLTR2, ERAP1, IFNA2, INHBE, NRCAM, NRG1, OPLAH, PHKB,
PWP1, RRP1B, TGFB3, TIMM9, UTP25

Down-regulated or lower (46):
ACOT9, ALDH9A1, ALDOA, ANGEL2, APOE, APPBP2, ARFGEF1, ASB8, ATP5PO, ATP6V0C, C5, CASC3, CIB2, CLEC1B, CLEC7A, COPS8, CPNE6, CST6, DECR2, DRD1, EFNB1, EZR, HOXB8, HSPH1, IDS,
ITIH4, MELK, PLEKHH3, PRPF18, PTPRC, SLC38A6, TJP1, TLE1, ULK2, ZNF783, ZNF79, ZNHIT1, ZNHIT2, ZNHIT3, ZNHIT6, ZPBP, ZRSR2, ZSCAN12, ZSCAN16, ZYX, ZZEF1

Set: CPC010 HCC515 6H-cyproheptadine hydrochloride-10.0
